MGS209 C2c12 myotube day2 diff exog myogenin and inhib MAPK v control GSE25763
Homo sapiens, Enrichr library SysMyo Muscle Gene Sets

Study: GSE25763
Set type: genes differentially expressed in disease samples or models against controls
Resource: http://sys-myo.rhcloud.com/

Up-regulated or higher (300):
CDSN, THEM6, BLNK, HACD4, SBK2, PRUNE2, KRT80, NCEH1, GSTA4, ELOVL6, RTP4, SLC25A19, 1110008P14RIK, XIRP2, ABTB3, KIF3C, RHPN2, AGPAT3, KHK, SRPK3, PAQR3, ALDH1L2, HABP4, EEIG2, GM6177,
ARPP21, MAPK8IP1, 1110007C09RIK, SEL1L, TNFRSF22, IGLV3, RCAN1, 1700024P16RIK, SLC31A2, BEND6, MORC4, ANTKMT, ARHGAP24, CORO7, PPT1, H2-K1, PXDC1, LSS, GAMT, LOC100503055, GM11449, PREPL, NSDHL, ARHGAP44, PLAT,
SORT1, SC5D, IMPDH1, CASQ2, B3GALT2, MMP15, CARHSP1, SCD, HADH, ARHGDIB, FOCAD, RHOU, ANKRD2, ACSS2, PLK2, ARMCX1, DCBLD2, IMPA2, TMCC3, RAB11FIP1, ANKRD23, MINDY2, PLK3, PDLIM1, LPIN1,
AAMDC, ACLY, ZFP704, RND1, MYOZ2, TM7SF2, CYLD, RRAS2, SLC37A2, GPD1L, TXNDC16, DZIP1, MKNK2, MT2A, RHOQ, DIRAS2, CD34, CIMAP1C, OXCT1, FZD4, MDH1, LGALS3, PTS, CREB5, NAMPT,
FGF5, MGST3, MMAB, GATM, PDXP, INSIG1, SH3BP5, ITGA6, IDH1, ADGRG1, ARL15, MAMDC2, TUBB2A, QTMAN, SLC25A11, SMS, 4933413G19RIK, LACTB2, DUSP3, PRKAR2B, QDPR, GPR155, PIP5K1B, PDGFD, SORBS2,
GFRA1, SCD5, SNX32, MASP1, LPCAT1, RIPPLY1, PSAT1, USP2, RALGPS2, MBLAC2, CCDC8, RAB3IL1, FAM13C, AKR1C14, FILIP1, PYGM, CDK5, SLC9A2, PARP1, KLHL32, NAIP6, HIPK2, WARS1, FBXL2, ETV5,
VASH2, SLC6A17, ARHGAP18, RB1, PCX, DHCR24, HSPA4L, OXR1, BC005764, ATF3, ASS1, JPT1, PAQR8, DBH, STC2, OTULIN, P3H2, INPP5J, ZFPM2, HYAL1, MT1, HDAC11, GM9222, UAP1L1, SEMA3B,
MAP2K6, ADSS1, RAB3A, TMX2, FAM13A, NABP1, RNF145, GNPTAB, MYL12B, MROH1, SNTB2, ADAMTS1, SLC22A23, YIPF7, DHRS9, CAPN6, ACAT2, PPP2R5B, NEFM, INSIG2, AKR1B10, USP11, MAN2A2, SESN3, PKIA,
ABCA5, SPRY4, GPRASP3, DZIP3, MCAM, MAP3K4, PRRG4, COX6A2, MYOM2, 5430435G22RIK, TMEM132A, SMURF1, TNNI1, TBC1D4, ZFP322A, TMEM74, H2AZ1, ADI1, THEMIS, FN3K, LRP8, DPYSL2, HAGHL, CAVIN2, SHISA4,
ARRDC3, HSPB8, TUBA1A, SCRN1, IL15, DGAT2, 1810010H24RIK, PRPF19, RNF122, FAM171B, MAPK8IP3, MSMO1, KASH5, TARS3, SELENOM, LYNX1, ITPK1, SLC25A37, COX8BP, RBM47, STRADB, LMCD1, SNTB1, DUSP14, SLC25A33,
PCYOX1, ABCD2, TMOD1, TCEA3, ST3GAL1, HSD17B7, PCYT2, LPL, FASN, ATP1B1, EID1, DOCK1, MAPRE2, MYH3, LDLR, PDE3B, ZBTB25, MVD, TUBB2B, NRN1, TIPARP, IGKV1-135, GM17384, DUSP8, SOX9,
EID3, UACA, ANXA3, CYP46A1, SFRP4, GCDH, BC034090, ALPK3, GM13889, 0610011F06RIK, TOP1MT, MAMSTR, ECHDC1, SLC38A1, STIM1, SRR, ACACA, PPARGC1A, PHKA2, PDP1, ICA1, DHCR7, 2700050L05RIK, SERPINB8, CCDC141
